Organism: Homo sapiens
Source: Enrichr library L1000 Kinase and GPCR Perturbations
Set type: genes differentially expressed after knockdown, knockout, mutation or overexpression of the named gene
Resource: https://clue.io/

Up-regulated or higher (300):
ABCB4, ABHD18, ACRV1, ACSBG2, ACTA2, ADGRE1, AFF4, AKAP4, ANGPTL8, ANKLE2, ANKMY2, AP4E1, ARFGAP1, ARHGAP24, ARK2N, ASIC2, BLZF1, BPY2, BRDT, BTG4, BUB1, CAMSAP2, CAMTA1, CANT1, CAPN10,
CAPN2, CCDC181, CCNG2, CCR6, CCT6B, CCT8L2, CDC14A, CDC25C, CDHR1, CDK13, CDK17, CDKL2, CDS1, CFAP410, CFAP46, CGGBP1, CLOCK, CMKLR2, CNOT4, COL4A1, COL4A3, COL4A4, CRK, CUX1, CYLC1,
CYLC2, CYTH3, DBT, DCC, DDX4, DHDDS, DIPK1A, DISC1, DOCK5, DPY19L1P1, DR1, DTX2P1-UPK3BP1-PMS2P11, DYNC2LI1, DYRK1A, EFNA2, ENGASE, ENSA, EPN1, ESR2, EVC, EVPL, EXTL1, F2, FAM182B, FAM90A1,
FAS, FBXO4, FDPS, FETUB, FNDC11, FRMD4B, GALNS, GARNL3, GFM1, GLI2, GLP1R, GLRA1, GNAT3, GNRHR, GPR135, GPR3, GRK4, GRTP1, GSG1, GSTCD, GSTM1, GTF2I, H2AC4, H3-4, HDAC6,
HERC4, HESX1, HP, HSD17B3, HSPA4, HTT, IFNA8, IFT20, IKBKE, IL19, IMPACT, INSL3, INSL6, IQCK, IRS4, KAT2A, KCNK15, KDM4D, KDM5A, KIAA0087, KLF8, KLHL29, KPNA1, KRT33A, KRT34,
KRT35, KRT36, KRTAP4-7, KRTAP5-8, LAGE3, LAMC3, LIMD1, LINC00588, LINC00597, LOC441204, LRRC32, MAGEA8, MAGEB4, MAL, MAP3K13, MAPK14, MASP1, MBL1P, MBTD1, MCF2, MCPH1, MEF2A, MFGE8, MLLT1, MLLT10,
MLNR, MRM3, MROH9, MRTFA, MSH4, MTRF1L, MVK, MYL12B, MYL6, NDC1, NDST1, NECAB3, NLGN4Y, NOD1, NPAS1, NSDHL, NYX, OGA, OR2J2, OR7C1, P2RX2, PAFAH1B1, PCDH11X, PCM1, PCSK6,
PDGFA, PDHA2, PGK2, PIGP, PILRB, PITPNA, PKIG, PLA2G10, PLA2G2E, PMS2P3, POLM, POLR2J2, POU2F1, POU2F2, POU3F2, PP14571, PPARA, PPFIA3, PPP2R1A, PPT2, PRDM16, PRDX6, PRKACG, PRKN, PROZ,
PRPS1L1, PRR3, PSORS1C1, PTPN21, PVT1, RAB28, RAVER2, RBMS2, REEP4, RFPL3S, RHBDD3, RHOB, RNF187, RNF32, RPL19, RPS6KA6, RRAS, S1PR2, SATB2, SCAI, SCN10A, SCN7A, SCRIB, SCRT1, SCUBE3,
SELL, SENP6, SEPTIN11, SH2B1, SHCBP1L, SIGLEC5, SLC22A7, SLC24A1, SLC25A1, SLC25A30, SLC25A31, SLC27A2, SLC38A1, SLC4A8, SLCO1A2, SMARCAL1, SMIM2, SMIM8, SMYD2, SNAP25, SNAPC3, SPATA1, SPTLC2, SRSF2, ST8SIA2,
STAB2, STEAP4, SUGP2, TAF6, TAF7L, TAS2R14, TBCE, TBR1, TCP11, TEX15, TFCP2L1, TICAM1, TLX2, TMA16, TMA7, TNFAIP1, TRA2A, TRGV5, TRMT9B, TRPC5, TRPM3, TSC2, TSEN2, TSLIG2, TUBA3D,
UBQLN3, UBQLN4, ULK2, USH2A, VN1R1, ZBTB33, ZFP30, ZFY, ZNF205-AS1, ZNF221, ZNF222, ZNF234, ZNF236, ZNF268, ZNF287, ZNF343, ZNF391, ZNF480, ZNF518A, ZNF606, ZNF638, ZNF780B, ZNF81, ZNF821, ZSCAN12

Down-regulated or lower (300):
BCAR3, GIGYF2, CYP2C19, CASP5, CRADD, FLI1, DNA2, CARM1, RNF2, CRYGA, ZBTB7B, FN3K, CEBPA, LHX5, THRAP3, TRMT61B, RAP1GAP, CCL25, HADHB, LOC100294145, TRMT2A, OR10C1, GLT8D2, AGR2, HS3ST1,
MATN1, SLC22A6, WDR77, GAP43, MRM1, PCSK2, PLAT, RBM34, EXOC7, PPIL2, NPHS1, BAZ2A, KIFAP3, SPRED2, UBE3A, CRY2, TIMELESS, MYOZ1, PRPF4, XPNPEP2, GFER, ZSCAN2, PAPSS1, PHF24, SEL1L,
KCNJ13, MSH3, TSPY1, LIPF, GGTLC2, NKX6-1, SERGEF, MRPL20, WASHC5, LPCAT3, NSFL1C, CABP2, NCBP1, GRIN2B, LGALS9, UBXN1, SLC5A7, RNF41, SLC6A5, VENTXP1, OR52A1, CACNA1B, TMEM238L, PDE4D, FGF23,
RGR, DFFB, CPS1-IT1, PSMD13, LIM2, ADRB1, MRPS18C, MAPK4, RAI1, SPDEF, TPM3, DLX6, IGHMBP2, MMP27, NTSR1, NPPA, MOB1A, PPARD, OPRL1, SH3BP2, HMCES, FGF16, CD44, GCGR, WRAP73,
NUP214, PPP2CB, CYRIB, CDX2, SLC22A17, UCHL5, ADCY10, NPR2, CDIP1, TFEB, IDH1, LOC100128640, XPA, USP29, NCK2, RBBP6, GPR107, COL11A2, GPATCH4, NT5E, VDAC3, ROM1, C1orf105, KCNAB2, CYP26A1,
CRYBG2, PBOV1, HUWE1, GPR45, TFIP11, LGALS13, USP19, KCND1, ERMAP, GPC4, VGLL4, MPV17, SDK2, LOC729799, PPP2R5A, ZNF335, TRBC2, DTYMK, HBEGF, HOXB8, LRRC23, FMO6P, POU6F1, DLX4, CSRP1,
AGMAT, MYF6, GRIP1, MOG, TEDC2, ADAM23, KSR1, KCNQ4, PIAS1, ALG5, OTOF, SAFB2, DNAH2, CNKSR1, PTPN22, ATXN1, PRKCG, OR5I1, LILRP2, DTNB, SLC13A3, ASAP2, IL20RA, GIP, KLHL11,
KHK, FEM1C, IL23A, GSTZ1, FAM20B, HS3ST3B1, SFI1, IL3, PGP, TRPM2, SPN, C2orf68, LY96, SUPT3H, ADAMTS8, SLC4A7, TRMT61A, MUSK, GJC2, FBXO40, XIAP, NCLN, BCAS2, PRAMEF11, OR2H2,
SLC34A1, METTL9, DDX47, GGA3, EXOG, SZRD1, RAP2A, ATN1, RPUSD2, SLC25A23, GALR2, HOXC13, RFC1, NECTIN1, NEUROD4, FOXF2, NENF, AUNIP, PRRG2, PLEKHM1, SOCS3, TULP4, CDCP1, TREH, C5AR2,
IGH, NPC1L1, DNAJC8, RAB30, CNTN2, FOXI1, RPS13, BCL2L10, GNL3LP1, PNLIPRP2, BNIP1, QPCTL, CASP7, NAALADL1, IGKV1D-8, ZNF75D, CSNK1G1, EYA3, FBXW4P1, CIZ1, FAM66D, MYO5A, CCDC40, LPL, TAF9,
PRICKLE3, ECH1, WHRN, LOC92249, LILRB1, SRSF4, PSMC1, SLC5A4, PIDD1, MITF, LYPLA2P1, RNF8, GDAP1L1, PART1, DAPP1, TPO, KLF10, GRM4, ADCY1, MEF2D, SH3BP1, LOC145678, KIF21B, POLR1C, GABRR2,
RFNG, CLN8, CASP3, TMPRSS15, LOC100129648, FAM120C, GPR31, GDF15, ENOX2, TBX4, CHRND, RABL6, NMT1, CIAPIN1, ABCF2, CD300C, FAM114A2, SLC9A1, EVX1, PAFAH1B2, CCDC134, ROR2, MTMR6, SMAD6, ESRRB

Set: MTOR knockdown 96h HCC515
